Organism: Homo sapiens
Source: Harmonizome dataset GEO Signatures of Differentially Expressed Genes for Viral Infections
Set type: virus perturbation
Association: gene-virus associations by differential expression of gene following viral infection
Measurement: gene expression by microarray

Increased expression (300):
ZNF550, LAT, MATCAP1, SNX5, ZNF419, MRPL17, THUMPD2, PABIR3, IFITM1, ASH1L-AS1, HERC6, RRP36, KDM4C, SIKE1, KBTBD2, ORC2, ZNF250, ZNF410, IFRD1, MAGT1, PCGF5, E2F6, ZNF772, NFE2L3, LINS1,
TCEANC, GZF1, TRIM21, CPT1B, MX1, KCTD6, CUL4B, TMEM87B, ANKRD23, S100P, RAD52, MIR22HG, GPR143, RBSN, DISP1, STYK1, RAB5IF, CDC37L1, ISG15, ZNF518B, PAG1, EPSTI1, RABGEF1, NUP93, ZNF564,
IFIT5, DIMT1, IRF9, C11orf96, CNEP1R1, LOC100507217, SPTSSA, TMEM161B, PGBD2, NRBF2, ESRP1, SLC7A6OS, RNF25, FLAD1, CHKB, LOC284570, PPM1K, HAX1, MARCHF5, PITPNB, NDUFB2-AS1, IL10RA, GNA13, MT2A, CD99P1,
CARD6, IFI16, DIP2B, TMEM220, ZNF558, PNPLA5, SMAD1, TRIM69, IFITM3, ZBTB24, FOS, HERC5, C19orf38, OAS1, MAIP1, CACNA1S, PI4K2B, DDX56, LOX, UNC50, PDHX, STX17, DHX58, VMO1, LOC100130713,
MAD2L1BP, XBP1, ETV7, FAM204A, RPP14, TRIM22, HBE1, EMC9, SRSF6, RPUSD4, ZC3HC1, ZNF136, ZNF121, MAP4K1, UBQLNL, MBIP, HSH2D, SH3GLB1, SAMD14, MTRF1L, UTP4, ADPGK, CALCRL, KLHL15, STAT1,
CLEC18B, CWF19L1, MYD88, GRPEL2, AVL9, IFI44L, TXNIP, SRPRB, GSTO1, EMC7, AK2, BHLHA15, TTC38, MRPS17, PSME1, NUDT15, IFIT1, ME2, DDX60L, IFI27L1, IFI44, EIF2AK2, DNAJC13, ELMOD3, SRSF3,
IFI35, SERPINB1, MRPL46, DHX15, EOLA2, DNAJC25, MR1, SMCHD1, PKNOX1, TRAF6, TYW5, DCUN1D5, CXCL9, LYSMD1, CHMP6, GEMIN7, NR4A1, GYG1, PSMB2, ZNF639, ZNF547, STPG4, SAMD8, S100PBP, PXK,
FYTTD1, TRA2B, RAB9A, CYLD, KYNU, IL1RAP, ARSJ, ADPRM, MED8, SHISA5, RASGRP2, RCHY1, ZNF263, TBC1D3P2, XAF1, VAMP5, STARD5, LOC285074, SLC44A1, ZFAND2A, TTC39B, LIPA, LOC284344, MCM9, NR5A2,
CASP1, NUB1, WTAP, PRPF38B, C1GALT1, MGA, SAR1A, PARP9, SPIRE1, MT1G, B3GNT2, UBE2L6, GRHL1, NSMCE4A, CDK5RAP1, FAM120C, IER5, ABCG2, IFITM4P, BCL2L13, MRPL44, RBMXL1, MMP21, EFNA1, MOGAT3,
GSDMC, RELT, UBA6, TMEM140, WASHC4, GTF2H1, RAP2C, AFTPH, SRRD, ST3GAL6, SP100, LOC554206, DUSP12, SRSF5, ERVH-4, OAS2, USP25, MTHFD2, PSEN1, TRIM34, NDUFA9, ELOVL7, ZNF548, HEATR3, SLC16A1,
TAF13, ZNF416, C6orf62, FBXO28, SFR1, TAGAP, APOBEC3A, RAB27A, SP110, IFITM2, PARP14, MT1JP, DCLRE1C, TMEM170A, GAN, MX2, NXT1, C1orf174, TMEM39A, MT1E, ERLEC1, SNX6, MICB, CLEC2D, RBM3,
NSMAF, SAP30BP, RPL39L, ELP3, UBE2D3, SLBP, TARBP1, DDX60, SAMHD1, SLIT3, EIF2B2, SLPI, ZNF333, PLSCR1, DTX3L, XPO1, CRYAB, ZNF200, USP33, DENR, MICA, ATAD1, IRF7, CXCL11, ZNF438

Decreased expression (300):
PRSS12, ZNF717, NAP1L4, MIPEP, CALU, STRBP, HHAT, TCEAL5, PTEN, MPL, UPF3A, BDH1, CA5B, PRKCI, ERI3, PMS2, DTX2P1-UPK3BP1-PMS2P11, PRDX5, ANKHD1-EIF4EBP3, SNAP23, JOSD2, FANCF, CD109, PRMT2, PMS2P4,
NDUFAB1, ANAPC11, MRPL21, LEPROT, ATP6V1E2, SBNO1, ZNF473CR, RBM17, ANKRD39, HSD17B6, COG1, LRRC37BP1, ZNF664, SRGAP2C, BAALC, TPRG1L, XPNPEP3, TUSC2, PPP2R5E, BMS1, PSMB5, MYO1B, CNOT6, UBE2Q2P1, IDI2,
NOA1, SLC12A6, EVI2A, PIN1, BTBD7, MYO6, ZNF506, TIMM8B, TSLIG3C, APC, PEX11G, ENOSF1, SEC22C, YWHAE, USP32, RHCE, SFXN3, TPGS2, LOC100506990, BANF1, LOC730102, SEPTIN2, KLHL27, KIF3B, LOC400684,
GALNT11, HACD2, AAGAB, HMGCL, MYH10, OLA1, SPG21, TXNDC5, LOC401052, ANKZF1, TXNL1, PMS2P1, HARS1, FAHD1, YWHAQ, DFFA, XPO7, FKBP1A, TOMM34, RUFY1, PCMTD2, ANKRD28, KPNA6, ARPC1B, ANAPC5,
LOC644656, TMT1A, RNF34, CYB5A, ZNF236, NRDE2, ATXN1, PAIP2B, STARD13, PHF20, BUD23, MYO5A, ENDOG, LZTS1, CYP2U1, SELENOF, LINC00662, GNL3L, ZC3H6, EI24, TRAK1, MICOS13, GNAZ, DND1, FAM167A-AS1,
TMEM121, NFYA, MID1, RNF20, MAP1LC3A, TBL1XR1, TMED8, ACAD11, ARHGAP4, LOC642852, OR7E14P, CUL4A, UHRF1, GOLPH3, MBNL1, PRMT5, MTHFSD, HDAC11, AMACR, TMEM41B, ANGEL2, GPR6, CAPS, CC2D2A, SLC25A16,
TCEAL6, U2AF1, INVS, SDHC, BOD1L1, AIMP2, PSMA7, ZNF599, ATP8B1, ATP5MK, LAS1L, TUBA4A, EPG5, ERCC1, LOC283788, ATP5MC2, LRRC57, EFNA2, LOC100507387, TTLL1, GOLM2, INTS10, VASH2, ROCK1, TDP1,
ZFP90, RABEPK, DUSP14, UBAC1, TRAPPC3, SPATA6, SIRT5, LOC158960, STK16, PYCR2, PIGX, C21orf58, TRIM74, BTRC, SUPT7L, DHODH, GFPT1, CENPS, CBFB, SSBP4, CERS6, DUSP19, LOC439911, COL4A5, ACVR1,
WASHC2C, ALDH16A1, CLASP2, ZMAT2, NCBP3, CLTC, HERC2P7, NFATC4, PMS2P5, WWOX, CBX5, ROGDI, QTGAL, SLF2, DIS3L2, MEX3B, CES1, BRK1, SLC39A6, EIF2S3, SUPT16H, OGT, CNPY3, UNG, EIF4H,
LOC100288846, ARPC2, METTL27, POLE3, AKR7A3, MIR497HG, METTL2B, ATP2B4, TMEM42, RPL41, WDR31, LOC157562, CECR7, COPA, TSPO, PPOX, TBC1D14, CSTPP1, SLC71A2, CD24, CFAP410, POLR1HASP, PAFAH1B2, LIMS1, RPL19,
CLCN3, CTPS2, C17orf58, SLC4A8, ARIH1, PARVA, SLC25A17, RPA3, RAB13, DSTN, LOC100147773, BPHL, TMCC1, ADIPOR1, PXN, PSTPIP1, CDK5RAP2, PHTF2, SRGAP2, NBR2, HSPA14, EIF4A2, PATJ, PGBD4, RBM20,
FAM50B, FNDC11, EIF3D, HRAS, DYNC1LI2, PPIA, ANKFN1, LOC100507557, NUBPL, CCDC92, COP1, BNC1, YBEY, MACROD2, TP53INP1, ENAH, NUDT4, APOO, PICALM, CCDC88A, HMGB3P1, RAI14, APPL2, EGLN1, SEPTIN8

Gene set: SARS-dORF6_84Hour_23935999_GSE47960
Study: GSE47960
Link: http://www.ncbi.nlm.nih.gov/geo/query/acc.cgi?acc=GSE47960
